Set: BRD-K65250438
Species: Homo sapiens
Database: Harmonizome dataset LINCS L1000 CMAP Chemical Perturbation Consensus Signatures
Set type: small molecule perturbation
Association: gene-small molecule associations by differential expression of gene following small molecule perturbation
Measurement: gene expression by L1000 assay

Increased expression (379):
RPS23, TNFAIP1, RPS18, RPL7A, RPL23A, RPL41, PLXNA3, RPL30, YIF1B, RPLP0, CRTC1, TDP1, CIDEC, TREML2, SMARCC1, CCDC134, PSKH1, RPL31, TRAPPC10, MBTPS1, CENPO, GDPD2, CELP, RPL21, FAM222B,
TYRO3, RPL39, RPS10, MTHFSD, PCDHA5, RPL32, RPS15A, SLC5A2, CTRL, DTX3, RPLP1, GPR173, IGFLR1, FAM20B, FAM168B, LMO1, PNLIPRP1, MALL, PPP1R1A, PITX3, SLC35C1, CPA1, MTNAP1, TMEM164, PLEKHJ1,
RPS4X, AQP7, C6orf47, ZNF839, RPS15, ATF7IP2, DKKL1, ELK4, SYT5, PEX2, VIL1, LIPE, RPS14, TCF3, TBC1D22A, SLC25A28, SCMH1, DNASE1, DIO3, TET3, MED9, TESK1, PPP6R2, EDC3, PIP4K2B,
CEP55, PLIN1, RPS13, INS, NOS3, IL18BP, PLCB2, WDR62, CLPS, PAIP2B, GUCA1B, IGFBP2, ANGEL1, RETSAT, SLC6A2, ADAMTS13, CLCN2, TACO1, MACROH2A2, GPD1, BLTP2, CBX6, MSL3, AMH, NOS2,
ZBTB7B, NKX2-1, SAMD4B, SLC6A7, CYB5R2, HNF1A, NFKBIL1, BEGAIN, OR3A3, GHSR, NUDT2, SLC9A5, BRME1, ATAT1, CLEC16A, PDIA2, JPT2, TRABD, AAAS, COG4, ABCA6, PNLIPRP2, CHST3, ITSN1, TGM2,
UPK1B, PCDHA9, TAF6L, PCDHGA9, DENND4B, PGAP1, GALR2, INF2, DPF1, PAPPA, TEDC2, PCDHB3, CRHR1, ACTL7A, TCF25, TPSD1, HLA-DOA, RANBP3, AANAT, SYK, RGS6, PREB, KLK12, MVD, SYNE2,
VAPB, OR7A10, TAOK2, ACACB, SEPTIN8, INSRR, LPCAT3, DLL3, GPR161, PRKCG, ERC2, ROM1, SUPT6H, LOXL3, MYO1D, ENPP2, BTNL3, STX2, ALOX15, ABCD1, PBX2P1, DOC2B, ZNF106, KLK14, MYO19,
CHPF2, CEACAM4, PRKD3, GBX1, GRK1, PRMT7, SLC18A3, RPL9, LIG3, RAB21, DGAT1, PDIA5, PACS2, RPS6KB2, PICK1, AGPAT2, TMEM132A, CAMTA2, COASY, LANCL2, MC1R, NHLH1, CYP46A1, IDUA, APOA4,
FEZ2, SHANK1, AKAP13, MYO1E, RPS9, PLEKHH3, WNT10B, HADHA, ECE2, PPP2R5D, PAX9, ACADS, SETD1A, PLTP, BMP8A, ABI2, CYP4F12, EPN1, PTCRA, B9D2, CDK5R1, ZNF771, CEP63, DST, MYCNOS,
FIRRM, SLC5A6, PLEKHA6, CTRB2, RAPGEFL1, CLBA1, BCL2L11, CUZD1, SLC29A1, PDGFB, GJC2, CLDN15, MKI67, ISOC1, SLC7A6, GRHPR, RPS2, KHSRP, ARHGEF11, PRDX6, CES1, SLC18A2, PRDM4, FKBP6, SMAD6,
CRYBA4, DCAF15, GYG2, MELTF, FANCE, NAAA, ZC3H13, AGGF1, SIT1, BAZ1B, MBD3, NCAPH, PTH, MBL1P, PSMD7, DONSON, NOC4L, SMPD3, PRDM13, TRIM27, CNMD, AP3B1, APLP1, CCL22, NOX5,
B4GAT1, GPR107, MDFIC, POMC, LCAT, PMEPA1, TPR, UNC93B1, ADGRA3, PPIG, H2BC13, GUCY2C, ZBTB39, GALT, IGFALS, MARCO, LIMK1, MRTFB, WDR4, PUS3, LRP3, ZNF646, NBR2, ARAP2, FBXO41,
TBKBP1, BCL2L2, SBF1, FASTK, ESPL1, RPS24, WNT4, ELN, RRP1, ZNF8, XYLB, HOXD11, SIN3B, PITPNA, PCYT1A, SFT2D2, XRCC1, COL11A2, CCL13, MEX3D, CELA2A, C1orf35, OPRK1, RAB11FIP1, FURIN,
RAB35, ZNF672, ADM2, SFMBT1, RORC, RECQL5, ELK1, EPM2A, CELA2B, C3orf36, RBM4, FLNB, SLC66A3, SLC25A40, EEIG1, ITPKB, DHX38, R3HDM2, GATA4, STRA6, NAT2, APBB3, IL10, GJB1, RPL4,
PTPN21, B4GALT4, BMP1, PHKG2, TCP11L1, BICRA, UNC119B, RPL37A, CPTP, ULBP2, ACE, TONSL, SOX2, CHMP6, PNPLA6, GRIK5, PCDHB13, ZNF609, MMP2, IL22RA1, CCDC70, PSD, OSBPL11, FASTKD4, VWA7,
MLNR, ZC3H14, CRYGC, CSPG5

Decreased expression (298):
MMP27, TCP10L, TMEM50A, CNGB3, ATG10, SH2D3C, LINC00588, NME1, TRPC3, UNC5C, KLHL29, ABI3BP, FAM110B, COL8A2, ITGA4, KCNE4, SCGB1D1, GPR18, ANXA2, TBC1D29P, LATS1, AK5, ST8SIA3, AMPD3, HADHB,
LDLRAD4, SIGLEC15, PYCR1, LOC100130331, ARMCX1, RALGPS2, TEX41, PPFIBP1, MYH3, FAM76A, PYCARD, CCDC30, SLC45A2, APAF1, MYOC, SNRPF, PLA2G4C, GRM6, RRAGB, VPS11, PRKG1, HECW1, FZD4, ZIC4, EMID1,
TECTA, TRPM2, H2AX, PLXDC1, CCDC198, CUL5, PLK2, CCNB1IP1, NRIP3, LINC00339, ULBP1, KCNS3, CTSL, HLA-F-AS1, DNAJC28, CDKN2A, RSRC1, RBPMS, CSN3, SERPINB1, AGTR1, CROCCP3, HS3ST3B1, OGG1, ITGA1,
FOXI1, ARMC9, MRPS30, ZNF345, KCNJ3, SNRPN, ZNF257, ASCL3, SP4, C1orf105, SPTA1, NLGN1, POLR1D, PCDH12, PDE6B, CACNB2, SDC1, LGALS13, RABL3, IFNA4, BANK1, S100A11, CLCN5, BBX, NGFR,
GDF15, CD33, IFNA10, CX3CR1, RGS5, ACAT1, KCNJ2, CYSLTR2, NAA15, CHD2, NID2, RAPGEF4, SCIN, DLGAP5, TYMS, SCARF1, WDR45B, PPEF1, ISL1, ADGRF5, KEL, SPTLC3, FRMPD4, KLF2, MRPL44,
MAGIX, AZGP1P1, SLC22A2, FN3KRP, GRM7, SCN7A, MED4, DCAF4, RACGAP1, DLG2, TAS2R4, RNLS, ASIC1, TEAD1, NMBR, GRM5, NRIP2, INCENP, BTN1A1, WSCD2, OR7C1, WDR70, MRAP, SUMO4, ITM2B,
USP48, H2BC14, SNTB1, HHIPL2, MYL4, RIC3, IFNA5, GCLC, TMEM212, RUNX2, SCN10A, RERGL, GLB1L, ENOX1, CYP7B1, CSRP2, EVC, CPQ, CFAP68, AGMAT, DENR, EDNRA, ZBTB44, LGALS3, PTEN,
MYH8, KIT, MNDA, HTR2C, COX16, GYPC, IGFBP7, PHACTR1, TAF1D, GMPR2, IL2RB, FOXN2, ST6GALNAC2, DIS3, PAIP1, NNT, PPT1, RCAN2, CASQ2, CA1, SNRPE, IL37, DNAJB14, FBXW10B, CDK2AP1,
HSPA9, GRIA3, GIMAP6, PELO, PDGFD, TMCO1, EOLA2-DT, MICU1, ABCB6, XAF1, FMO2, PICALM, TRIM31, PTGDR, SP100, PTTG3P, OR2B2, ARG2, PACC1, SYN3, ATG14, OGFRL1, TRPM1, IFNA7, GUCY1B1,
PAX8, POM121L2, WRNIP1, BIN2, GNPAT, ZWINT, ASPSCR1, SLC5A4, MID2, ZNF93, FLRT3, ADGRL2, NPVF, SUB1, FLCN, HBS1L, DCHS1, PELI2, CUBN, PCLAF, VEZT, MAB21L1, TRIB2, DIAPH3, ZCWPW1,
PPP4R2, JAM3, KCNK3, CCND2, ARL6IP5, LMAN1L, IFIT5, ABCB7, GNL3L, TRMT112, DYM, SLC39A6, ABCB1, TOP2A, AMOT, IFNA14, UROD, ZFP2, FBXO4, CDK6, MAN1A1, NEU1, ADARB1, SLC25A6, MARCKS,
FAR2, NRIP1, MYF5, F2RL3, ASMTL, RARB, RORA, PPP1R9A, ATF6B, TPM1, CD5L, GP6, STXBP2, TIMP3, IFITM1, CDC14A, LIFR, RELN, FOS, AZGP1, SLC4A1, RPS25, ADGRV1
